Eseroline
Homo sapiens, Enrichr library LINCS L1000 Chem Pert Consensus Sigs

Set type: genes differentially expressed after treatment with a drug or compound
Resource: https://maayanlab.cloud/sigcom-lincs/#/Download

Up-regulated or higher (246):
ACAT2, ADAM10, ADGRG6, ADGRL2, ADIPOQ, ADIRF, AKR1B1, AKR1B10, AKR1C2, ANK3, ANXA1, AOPEP, APMAP, APOD, ARPC3, ASAP2, ASPH, AUTS2, BEX1, BID, BMP2, BRD2, C1QBP, CACYBP, CAPN2,
CASK, CAV1, CAV2, CBR3, CBS, CCT2, CD177, CD70, CD9, CDC25B, CDC42SE1, CDH19, CEMIP, CFAP20, CHAC1, CHI3L2, CHRDL1, CIDEC, CLCA4, CLDN1, CLTB, CNIH4, COL6A1, COL9A2, COLEC12,
CRH, CRYAB, CSF1, CSNK2B, CSRP2, CST4, CSTA, CTDNEP1, CTNND1, CTSZ, CXADR, CXCL8, CYCS, CYP1A1, CYP26B1, DBI, DDX39A, DEFB1, DEK, DHRS2, DSC3, DSG3, EIF3G, EIF6, ELAVL4,
EMP1, F3, FABP4, FABP5, FERMT1, FHL1, FIS1, FMO2, FOXC1, FXYD3, G0S2, G3BP1, GABRE, GAP43, GAS1, GBP2, GFPT2, GHR, GNAI1, GNE, GNG4, GNL3, GOLGA8A, GPM6B, GPNMB,
GSDME, HBEGF, HSP90AA1, IARS2, ID1, IER5, IFRD2, IGFBP6, INSM1, KLK13, KRT13, KRT14, KRT16, KRT7, KRT81, L1CAM, LAMB1, LRRFIP1, LY6D, LYST, MAGEA10, MAGEA12, MAGEA3, MAGEA6, MAOA,
MEAK7, MFSD1, MICAL1, MKKS, MPDZ, MPHOSPH6, NBPF10, NELL2, NKX2-2, NLGN4X, NOP56, NR4A1, NVL, OPN3, PALLD, PBX3, PCNA, PDZRN3, PEG10, PI3, PIP, PKP1, PLA2G2A, PLCB4, PLIN1,
PLK2, PNPLA2, PPIB, PPL, PPP2R5E, PRNP, PROS1, PSCA, PTGES, RAB27A, RARRES1, RBM34, RBP4, RELN, RGL1, RHCG, RIOX2, RND3, RNF167, ROBO1, RPL10, RTN3, S100A10, S100A7, S100A9,
S100B, SAA4, SCG2, SCO2, SDC2, SEMA3B, SEMA3C, SERPINA3, SERPINB2, SERPINB3, SERPINB4, SERPINF1, SFRP1, SGCE, SGK1, SLC1A1, SLC26A2, SLC2A10, SLC35G2, SLC38A2, SLC6A14, SLC75A1, SLPI, SNAPC1, SNCG,
SNRPB2, SOX10, SPIB, SPRR1A, SPRR2B, SPRR3, SPRY2, SRSF6, STAC, STC1, STEAP3, STMN2, STUB1, SYBU, SYNGR3, SYNM, TAF15, TAGLN3, TBC1D31, TCEAL2, TENT5A, TFRC, TGFB2, TGM1, TMBIM1,
TMEM230, TMEM255A, TMX4, TNFRSF11B, TOMM20, TP63, TRAF4, TRIM29, TSPAN4, TSPO, TUBB2A, TUBB3, TWIST1, TXNDC9, UAP1, UBE2C, VSNL1, WNT5A, ZIC1, ZNF331, ZWILCH

Down-regulated or lower (250):
ABCG1, ADGRF5, AGR2, AGT, AGTR1, AKR7A2, AKR7A3, ALCAM, ALDOC, ANO1, APLP2, AQP1, AQP3, AQP4, ARID4B, ARPP19, ATP8A1, BAD, BAZ2B, BBOX1, BCL11B, BGN, BHMT, BIN1, BNIP3,
BNIP3L, C4BPA, C7, CA2, CAMK2N1, CANT1, CAPN3, CASP10, CCNG2, CD36, CD52, CGA, CHST15, CILP, CKB, CLIC5, COL10A1, COL18A1, COL3A1, COL4A2, COL4A3, COL5A1, COPS7A, CP, CPA3,
CPB1, CREBBP, CRIP1, CRIP2, CRYL1, CTSO, CX3CR1, CXCL14, DAAM2, DACH1, DAPK1, DCLK1, DCPH1, DDHD2, DDIT4, DEPTOR, DLK1, DNAJA3, DNAJC12, DNALI1, ECI1, ECI2, EEF1D, EFR3A, EGR3,
EHBP1L1, EMX2, ENO2, ENPEP, EPCAM, ESR1, ETNPPL, EZR, FAM149A, FBLN5, FBXO21, FGF9, FGFR1, FGFR3, FOLR1, FRZB, GAL, GALNT6, GCC2, GDF15, GGT1, GJA1, GPAA1, GRB14, GRIA2,
GSTA1, GTPBP8, GYG1, HBB, HEPH, HMG20B, HOPX, HPN, HTATIP2, IL33, IL6R, IMPA2, INSIG1, JAG2, KCNK3, KLHDC2, LAMP5, LAPTM4B, LBH, LDLRAD4, LGMN, LMO2, LRBA, LRP2, LSM5,
LTBP3, LXN, LY6E, MAGEB2, MALL, MAOB, MAP7, MARCKSL1, MB, MDK, MFAP2, MFHAS1, MGAM, MGRN1, MICAL2, MIPEP, MMP7, MN1, MPHOSPH8, MSLN, MSMB, MSRB2, MTCL1, MYO6, NEDD9,
NES, NINJ2, NNMT, NPTX2, NPY1R, NRGN, NUP58, NUP62CL, OAZ2, P2RY14, P4HA1, P4HTM, PAK1, PBLD, PBXIP1, PCDH7, PCSK6, PDE2A, PDGFC, PDZK1, PLA1A, PLEKHA5, PLEKHF2, PLXDC1, POLR1D,
PPM1B, PPP1R2, PRAME, PRKCB, PRKCQ, PTP4A3, PTPRN2, PUF60, RAB40B, RAPGEF5, RBKS, RBP1, RBPMS, REST, RGS1, RGS10, RHOB, RIPOR2, RNASE1, RPS4Y1, RTN2, RUBCNL, SCGB1D2, SCGB2A1, SCRIB,
SDC3, SEC14L1, SELENOP, SELL, SERPINB6, SERPINB9, SERPINI1, SFTPA2, SFTPC, SIDT2, SIRT3, SKAP2, SLC15A2, SLC17A3, SLC30A1, SLC3A1, SLC44A4, SLC4A4, SMTN, SPARCL1, SPINT2, SPON1, SREBF1, SRGN, SUB1,
SULT1C2, TACSTD2, TBL1XR1, TBX2, TCIM, TESC, TFF3, THY1, TIMM17B, TMSB15A, TNFSF4, TNIP1, TNS3, TPPP3, TPSAB1, TPSB2, TRAT1, UBR4, VCAM1, VOPP1, WDR13, YME1L1, ZMYM2, ZNF518A, ZNF586
